Gene set: EIF2AK3 knockdown 96h HT29
Species: Homo sapiens
Database: Enrichr library L1000 Kinase and GPCR Perturbations
Set type: genes differentially expressed after knockdown, knockout, mutation or overexpression of the named gene
Resource: https://clue.io/

Up-regulated or higher (300):
ZNF780B, TBC1D17, SLC16A8, IFNW1, GRIN1, SLC9A5, NCLN, DYRK1B, ZNF80, PIDD1, RPS15, GAB1, DAGLA, GAD2, ZSCAN2, ITGA2B, PRMT7, URGCP, RPS24, JAK3, NPC1, IMPG1, PDE6A, FAM204A, CCR8,
PDE6C, DHX34, AGAP2, FLJ11710, ABCB8, PCDHA2, IFT54, IFNA2, PPARA, TRAIP, PCDHA6, SLC9A3, PRX, NTN3, TMOD2, PCDHB17P, CRYBA4, DEFB126, AVPR1A, ADRA1A, RAB9BP1, ASMTL-AS1, CINP, VENTXP1, OR3A1,
MYO7B, VPS41, HOXD9, ALDOC, KLHL25, OR7A17, RNF216, SARDH, C3orf36, NEUROG3, AP4E1, HEXA-AS1, CRYBA1, AANAT, GPR173, TAOK2, PSG11, CLCN7, TMEM94, GPR6, RPL7A, DCAF8, BPESC1, ACHE, LOC100127886,
CFAP74, DOK3, SMAD6, DIAPH3, OMP, ARSD, HSF4, IFNA8, TRPC5, CPLANE2, THRA, ZNF157, SLC35A2, ZBTB7A, EDDM3A, PEX16, MTRF1L, USP53, C5AR2, KCNA4, MAU2, RPL7, PSPN, PCDH11X, XYLB,
NR2F6, CACNA1I, FLJ20712, CDK13, HLA-DRB4, PCDH11Y, C1orf35, OR2F2, HUWE1, SURF1, OR7A10, ANKH, ZNF493, QPCTL, PCDHA10, GUCY1A2, RFX1, SHH, ZBTB33, CCL16, TTI1, HYI, PDZD7, CDH20, OR2J2,
OR10H2, EXOC3, LY6G6E, HTR1A, RAB40A, RPL37, KCNMB3, NINL, KRTAP5-9, CACNA1B, ATG4B, SLC49A3, AMBRA1, HEPH, MRM1, SPICE1, AFAP1, ACOX1, SLITRK2, ASIC3, CHRND, SIRT3, ZNF225, GIPR, PRLR,
SP3P, GP9, ZNF471, CCDC40, RETREG2, CYP3A43, APC, SPAG11A, DIDO1, ANKS1B, KIF25-AS1, MAGEB3, TRMT44, TLX2, MPIG6B, MROH9, ZNF674, GTF3C5, SCN10A, EEA1, GPLD1, MMP24, MBL1P, DYM, RFX3,
GNAT1, GUCY2F, MAGOH2P, MAN2C1, PCDHGA11, MSANTD2, PPP4R2, HDGFL3, GPX5, ZNF205-AS1, HES2, CHRNE, ZFTRAF1, WNT6, HRH3, BRAP, EGR4, RTEL1, RPS28, ACOXL, FGF22, PITX3, BTC, TLL2, NR5A1,
OPLAH, SNRNP200, FAM224A, NDOR1, RARS2, KCNC2, CPNE6, ZNF81, TIGD6, ALMS1, ATP2B3, KIF24, POLM, SEMA4G, CAPN10, IGHA1, CDKN2A-AS1, ZNF358, OSBPL2, SLC2A4, H1-5, PAX4, PTCRA, HPS1, ZNF76,
GCM1, FAM135A, ZNF254, NOVA2, AGBL3, SYCE1L, RBM26, CHRNA4, SCN9A, DRD4, NAG18, N4BP2L1, ERICH1, NRDE2, USP19, ZNF214, KCNJ4, FSCN2, LFNG, TRAV8-3, CREBZF, KCNAB1, HS3ST3B1, MASP2, SCNN1D,
ZNF350, TEX12, HOXD3, WRNIP1, REPS1, SKIC3, ULK1, TSR3, JMJD4, FGF21, SMIM14, GCM2, CD2BP2, MTSS2, RAVER2, WIPI2, RPA4, ZNF613, NOP14-AS1, SLC4A10, CR1, NEU2, ZBTB3, NCOR2, MAPK4,
CCDC82, NLGN3, CMKLR2, ADAM7, DMC1, KNL1, IDUA, FGF18, PPBPP2, SPG7, TBX1, VHL, MCOLN1, RECQL5, RAD21L1, CACNA1E, SCN11A, ARHGEF4, NDUFAF5, PRKCG, RBMXL2, LMAN2, LOC100130354, ADARB2, GCKR

Down-regulated or lower (300):
PHLPP2 GTF2A2 CEP97 PIK3CB CTNNA3 EXOG RPA1 RPUSD2 LYZL6 SLIT3 TOE1 TNK1 SRF INCENP PCYOX1L LOC730227 S100A4 OAZ3 OR12D2 UBE2L3 PBOV1 MTNR1B PRKACG PHAF1 POLR3F
ZSCAN32 UBE3B HFE SMARCD1 PRPSAP2 NENF AKAP6 ZNF287 TINF2 RAD51D JPT2 ACTB HDAC2 CFAP70 ROR1 MATR3 GUCY1B2 CCSER2 CRYGC FGF23 SMARCE1 NUP88 EIF4G1 CCDC87 MTPAP
FABP7 S100A6 TNP2 ELAC1 ADAM18 DZANK1 RNF139 PAX3 CHRNB3 SLC25A36 COX10 PRM1 IPO5 OPRM1 C11orf16 BFSP1 NRAS FRAS1 EIF1 MPC2 ST7L SPECC1L TMEM51 DR1 WDR76
SLC5A4 MTMR8 RAC2 HMGXB4 PACC1 RANGAP1 SLC25A40 PHTF2 IFNA7 FAM66D MTA2 LOC100128640 SZRD1 ZNF280B GPD2 PCYT1A MBTPS2 KLK15 TYRO3 HTR1D CST8 FAM182B FAM86C1P NEDD8 USP24
CDKL2 PPP2R5A CENPO TAS2R4 FEV ILRUN HOXC13 SLC19A4P KSR1 OR5I1 SLC33A1 IKZF5 UBE2N CABIN1 RBBP9 PIK3C2G AP1G1 GPR4 GPR45 MELTF GINS3 THRAP3 KIF2A MRPL17 RAB8B
MIA2 RUNX2 GPRIN2 ADNP2 ERCC4 KCNAB3 TUB ADAM20 CLCN1 TYMS TTC21B USP14 IMPG2 TEX13A SS18L2 PVR GABRB2 GRM1 TOP3A BCAP29 TRDMT1 PGRMC1 MTF1 DST URB2
FHL2 ASTE1 ARK2N CCKAR ACRV1 IFT56 PTPN12 CCT8 PXN SP1 EYA4 AMELY PPP2R5D OTUD4 AKAP4 GABPA H3C6 AKAP5 TAAR3P RBMS2 NOL12 TEX15 MSX2 CDC42EP2 RAB3D
EFR3B SOCS6 PGM1 MLLT10 KIAA0586 POLR2J4 ADAM5 ADAM19 VPS26C COPS4 PLEKHH3 PCBD1 RRAGA ADAM11 STRN CDC27 MYC PTPN11 DDX28 ARF6 IFIT5 TOR1AIP1 CDC5L LRRC37BP1 PCDHA5
ZBTB14 BRSK2 CLEC1A COPS2 TFDP3 ADAMTS8 NUP205 CHST4 MED31 PCIF1 LIMD1 NACA2 CUL4B CHAF1B FBXO40 MCM3AP SLC18A1 PEX1 BRCA1 ARR3 NKX6-1 PLK4 GTPBP3 NFKB1 ULBP1
UBQLN2 MMP27 TRPC1 BLVRA NUP85 ZNF286A KRT18 SNTB1 FCN2 CYLC2 PSMD5 GPATCH4 BMP3 PRMT8 ADRB1 LMTK2 EEF1E1 ASB7 CAPZA1 SOCS7 ADAM2 PPP6R3 SEC23A ART3 MAN1A2
CYLC1 SCAND2P HTR5A RPL27 NUP188 FBXO28 WNT16 CRYGA DSTNP2 PISD MAD2L1BP ERC2-IT1 FNDC8 IFNA6 AOC2 HLCS ADAM3A NXT2 METTL4 TNFRSF21 KIR2DL2 OR2F1 ITGAE UBA6 TUBA8
LOC100294145 ALDOAP2 DCHS2 KIF1C SLC9D1 MADCAM1 CCT8L2 OTUD7B DSTN MED21 LRRC23 TPMT VPS13D ITGB5 MRPS10 LAMA4 ZNF207 LPAR2 HIPK3 CFL1 KCNA2 THAP11 VPS45 HSD17B10 MTHFR
